Organism: Homo sapiens
Source: CM4AI KOLF21J CRISPRi Gene Perturbation Atlas, Harmonizome

Up-regulated genes (225):
HBG2, SMIM26, MAP3K2, SMPD2, MUCL1, SPEM1, TAS2R8, NCBP3, MTA1, HBA1, GOLGA8T, PLPP3, EDN3, ISL2, NLRP6, AQP7, AXDND1, CD300A, PPP1R27, PRR12, RPL39, SCNN1G, CDH17, ATP6V1G3, BPIFB1,
CELA1, NIM1K, TEX55, ZAR1, SLC22A25, CUL7, CHTF8, C1QTNF1, SERPINB8, ERC1, PMP2, MPP4, WDR64, MTF1, FNDC9, SLC26A9, GPR6, AGBL3, WDR87, WFDC9, RAP1B, SP5, SLC22A7, GAD2, C1QTNF9B,
TLR4, TMEM121, CIB4, FAM228A, PHGR1, FGF20, MBOAT4, D2HGDH, APLNR, TM9SF4, PSG8, SPATA3, NPAS4, UPK1A, SMIM22, IL5, RSPH10B, HTR3C, ST6GALNAC1, EGFL6, TMEM170A, POU3F2, ANO3, TNFRSF9, TP53I11,
MPL, PARP10, SLC52A1, CCDC87, SLC25A37, MAN1C1, KCNE1, TDO2, GUCY2C, FCGR3B, CSTA, LRG1, C1orf210, IQCF3, GLT6D1, NR5A1, GBP6, HGD, CEND1, OASL, BSPH1, TAS2R39, P3R3URF, TPSB2, CYGB,
ZNF804A, SLC26A1, PTPRH, DEFB134, GNG8, EMID1, C10orf105, SPIC, MATN3, ARCN1, PRELP, OR51B5, SCN2B, COX6A2, GTF2F1, ABCC12, ENTPD3, SLC4A3, ENTHD1, SIAH3, STAB1, FBXO47, TCHH, SLC24A5, ZNF80,
NPIPA8, PABPC1L2A, PDE1B, TRIM50, HAX1, LOC124905976, SOHLH1, NAT9, CLDN34, EXOC1L, POPDC2, SDR16C5, ZMYND10, CASP5, FOXN4, ZKSCAN1, NOTCH2NLB, CYLC2, MS4A4A, C4BPA, RPP40, ZNF556, UPK3A, ABCC9, RPS29,
SYT7, RNASE9, IRF8, DRC5, ANKRD62, NEUROD4, IHO1, TMEM276-ZFTRAF1, RBX1, PDE7B, CXCL16, ARL1, GABRR2, IL17REL, OR2AG1, YWHAB, ZC3H12C, TOX3, NXPE2, MMP16, C8orf48, RBL2, SPAG6, RGPD8, GPR22,
IL1R1, OR52E5, AMER3, PIH1D2, GNG5B, GPRIN2, RAX, PKD2, MYEOV, CTRB1, MOV10L1, FOXC1, BANF2, PRSS54, RAB3IP, GOLGA7B, GATA1, RAB44, RTL8B, HORMAD2, ZAP70, PDC, PSMA8, SPEGNB, MFAP5,
NLRP5, GPD1, ECRG4, PLCG1, TMEM191B, LY6G6D, CD53, OXA1L, AIPL1, RTL9, GPR33, UCP1, DPYSL3, SPAM1, RAB6A, LCT, PWWP3B, SHOX2, LIMS3, TMEM165, UTS2R, KASH5, METTL23, LY6L, CADM2

Silenced gene: TRIM11
